Organism: Homo sapiens
Source: Enrichr library LINCS L1000 Chem Pert
Set type: genes differentially expressed after treatment with a drug or compound
Resource: https://clue.io/

Up-regulated or higher (113):
ABCA1, AKR1C1, AKR1C2, ANKRD36B, ARID5B, ATF4, BCL6, BDH1, BEX3, C1orf115, CAMK2N1, CAMLG, CAVIN2, CCN2, CCNB1IP1, CCNG1, CD55, CEACAM6, CELF2, CFB, CSNK2A2, CTDSP2, CTSA, CTSB, DAB2,
DEPP1, EDN1, EIF4B, EPAS1, EPS8, ERBB3, FGA, FGG, FNBP1, FOXO4, FXR1, GAB2, GLUL, GOLGA8A, GOLGA8B, GOLGA8H, GPR137B, GPX3, GSN, GULP1, HDGFL3, HNMT, HSD17B11, IGFBP1, INPP1,
INSR, IRS1, KLHL24, LAPTM5, LEPR, LGALS3BP, LGALS8, LOC399491, MAP1B, MAP4K3, MARCKS, MET, MGLL, MTSS1, MTUS1, MVP, N4BP2L2, NFE2L1, NPC1, NPDC1, NPIPA1, NPIPB3, NR2F2, OPTN, PABPC3,
PAWR, PELI2, PKD1P1, PLAG1, PLCB1, POLR1D, PPP1R16B, PROM1, RB1CC1, RBKS, RPL36, RPS11, SH3BGRL, SMAD3, SORBS2, SORBS3, SPATA20, SPTBN1, SQSTM1, STOM, SULT1A1, SYT1, TBC1D8, TCEAL4, TFPI,
TGFBR2, TGM2, TIMM9, TM4SF1, TMEM140, TNFSF10, TNS1, TNS3, TWF2, VAT1, VPS13B, ZMYND8, ZNF277

Down-regulated or lower (141):
AK1, APOBEC3B, ASF1B, ASPM, AURKA, BIRC5, BRCA1, CA12, CA2, CADM1, CCNA2, CCNE1, CD24, CDC20, CDC25A, CDC6, CDCA3, CDCA4, CDCA8, CDK1, CDKN3, CENPA, CENPU, CEP55, CETN2,
CHEK2, CKS1B, CKS2, COL1A1, COL1A2, COL3A1, CPE, CSE1L, CSRP2, CSTA, DBF4, DCN, DDIT4, DLGAP5, DNAJA1, DSCC1, DTL, EBP, EIF4E, EXOSC4, EZH2, F3, FABP5, FANCG, FEN1,
GINS1, GINS2, H2AX, HAT1, HMGB2, HMGB3, HMGCS1, HMMR, ID3, IDI1, ILF2, IMPA2, KIF15, KIF20A, KIF4A, KRT14, KRT6A, LMNB1, LPL, LSM6, LUM, MAD2L1, MCAM, MCM10, MCM4,
MELK, MKI67, MMP12, MYBL1, MYBL2, MYCBP, NEK2, NEMP1, NUDT1, ODC1, OIP5, PBK, PCLAF, PENK, PLA2G2A, PLAU, PNP, POLE2, POLE3, POSTN, PRC1, PSMC3, PTTG1, RACGAP1, RAD23B,
RAD51, RANBP1, RFC3, RNASEH2A, RPA3, RRM1, RRM2, RTN1, RUBCNL, S100A2, S100A4, SDF2L1, SERPINE1, SFN, SKP2, SLN, SMC2, SMC4, SPC25, SPP1, SRSF3, SRSF7, STMN1, SUV39H1, TDO2,
TFDP1, TK1, TMEM158, TNC, TOP2A, TPX2, TRIP13, TRMT5, TUBB2A, TUBB3, TUBB4B, UBE2C, UBE2S, VRK1, YKT6, ZWINT

Set: LJP005 HEPG2 24H-GDC-0980-10
